Organism: Rattus norvegicus
Source: Enrichr library TG GATES 2020
Set type: genes differentially expressed in rat or human cells and tissues after a compound
Resource: https://toxico.nibiohn.go.jp/english/

Genes (258):
Cldn25, Tsc22d1, Shb, Slc1a4, Ackr4, Slc25a32, Lhfpl2, Slc1a3, St3gal1, Vav2, Tmem106b, Masp2, Gpr146, Arrdc4, Nrp1, Zfhx4, Sec16b, St3gal6, Tasor2, Il33, Zfp207, Crybg3, Lurap1l, Itga6, Fmo3,
E2f2, Arsb, Prkd3, Klf13, Slc7a5, Pkp2, Ugt2b1, Lysmd2, Sgk1, Ddx17, Pde4b, Prelid2, Aebp2, Gclc, Fam89a, Xiap, Tnfaip8l1, Ninj2, Nampt, ZFP750, Tmem86a, Pds5b, Arhgef37, Plin2, Tmem252,
Spata13, Me1, Skida1, Srxn1, Hspa1a, Insig2, Abcb1a, Tmem38b, Rasd1, LOC102551211, Rif1, Nnmt, Gpam, Fabp4, Plcxd2, Sltm, Slc12a7, Ptpn21, Zscan20, Psph, Proser2, LOC102555400, Ankrd11, Bcor, Nr1d1,
Rnf144b, Mpdz, Atp6ap1l, Mknk2, Cars1, Bcl2l11, Fkbp5, Smim1, Pptc7, Taok3, Jam3, Pcdh18, Smim24, Mif, Rai14, Fn3k, Aopep, Nfil3, Zfp354a, Prss32, Inhbe, Clint1, MFAP1B, Sox6, Son,
Zfp770, C5l1, Per1, Zfpm1, Abcg5, LOC102546992, Noct, Zbtb18, Ripk4, Irx1, LOC100912151, Slc22a4, Mybl1, Tmcc3, Gskip, Otub2, Crebbp, Prpf4b, Sdc1, Cstf3, Gpd2, Slc19a2, Lmcd1, Lpin1, Slc16a1,
Zfp266, Bhlhe41, Gtpbp4, Ifi27l2a, H2AW, Cdc42ep4, Sds, Sh3bp5, Gadd45g, Cdkn1a, Zfp800, Zcchc7, Fabp5, Tnfaip2, Hook3, Id2, Ogt, Mto1, Igg-2a, Plxna2, Ubxn8, Palmd, Gcnt1, Zfp189, Cyp2j10,
Homer1, Sfpq, Elovl6, Sik1, Limch1, Mgp, Dipk2a, Ramp2, Gnat1, Onecut2, Klf9, Cxcl12, Meis1, Slc34a2, Spink1, Srsf6, Arl4a, Stard13, Rbm47, Fkbp4, Ufl1, Arhgap24, Nrip1, Fastkd5, Tmem135,
Cmc1, Eif3a, Abcg8, Kgd4, Rapgef4, Ggnbp2, Usp2, Crebrf, Cdk14, Myo10, Acyp1, Mmp24, Hes1, Sema6a, C11h21orf91, Fam13b, Spice1, Myorg, Trip11, LOC100912991, Cpt1a, Oaf, Calcrl, Wnt2, Shisa3,
Mmd2, Acat2, Pde6d, H1f10, Mmp14, Zc3h6, Pdp2, Hsph1, Cenpq, Eeig1, Aqp8, Ift25, Rin2, Clec10a, Slc22a23, Swap70, Sult1c2a, Mt2, Cobl, Ccser2, Syne1, Papola, Ercc6l2, Tubb2a, Msra,
Alg2, Thbd, Nutf2, Tom1l2, Ip6k2, Stom, Hyls1, Utp6, Slc25a25, Crnkl1, Eepd1, Hnrnpa3, Ccdc93, Setdb1, Rfx7, Spring1, Ccnl2, Rassf3, Hectd1, Scd, Akap5, Ccdc125, Prickle1, Nudt4, Hnrnpu,
Hivep1, Eva1a, Sult2b1, Tuba4a, Zfc3h1, Lnx2, Thoc5, Ccnd1

Set: 6hr acetazolamide
